BRD-K40902647_-666_MCF7_6.0_h_10.0_um
Homo sapiens, Harmonizome dataset LINCS L1000 CMAP Signatures of Differentially Expressed Genes for Small Molecules

Set type: small molecule perturbation
Association: gene-small molecule associations by differential expression of gene following small molecule perturbation
Measurement: gene expression by L1000 assay

Increased expression (12):
1060P11.3, CLIC5, DENND1B, EMP1, GPNMB, IFI6, LYPD1, MME, MYH10, NIBAN1, SPON2, TXNDC9

Decreased expression (7):
- CNPY3 (canopy FGF signaling regulator 3)
- CTSH (cathepsin H)
- HOXC6 (homeobox C6)
- S100A7 (S100 calcium binding protein A7)
- SLC27A2 (solute carrier family 27 member 2)
- SRC (SRC proto-oncogene, non-receptor tyrosine kinase)
- TFF1 (trefoil factor 1)
